Screen: Increased resistance to virus in iPSC derived neural progenitor, Virus: Zika virus 1.0 MOI
Species: Homo sapiens
Database: BioGRID ORCS
Description: the authors describe the top scoring genes as "protective gene knockout hits"
Cells: iPSC derived neural progenitor (iPSC derived cell line)
Setup: Virus Exposure, 8 Days, Virus: Zika virus 1.0 MOI
Phenotype: response to virus
Library: Human Activity-optimized genome-wide library (CRISPRn, knockout, Cas9)
Format: Pool, positive selection
Genes scored: 18386
Analysis: Log2 Fold Change (L2FC)
Hit criterion: Score.1 (Log2FC) > 1.562
Study: Li Y (2019), PMID 31019072

Hits (133):
- TM9SF2 (transmembrane 9 superfamily member 2): Log2FC 6.59
- PAPSS1 (3'-phosphoadenosine 5'-phosphosulfate synthase 1): Log2FC 6.29
- EMC6 (ER membrane protein complex subunit 6): Log2FC 6.13
- MMGT1 (membrane magnesium transporter 1): Log2FC 6.08
- EMC2 (ER membrane protein complex subunit 2): Log2FC 5.84
- SLC35B2 (solute carrier family 35 member B2): Log2FC 5.72
- SOCS3 (suppressor of cytokine signaling 3): Log2FC 5.64
- EMC4 (ER membrane protein complex subunit 4): Log2FC 5.58
- EXT2 (exostosin glycosyltransferase 2): Log2FC 5.4
- EXTL3 (exostosin like glycosyltransferase 3): Log2FC 5.31
- B4GALT7 (beta-1,4-galactosyltransferase 7): Log2FC 5.25
- EXT1 (exostosin glycosyltransferase 1): Log2FC 5.19
- NDST1 (N-deacetylase and N-sulfotransferase 1): Log2FC 4.92
- EMC1 (ER membrane protein complex subunit 1): Log2FC 4.74
- EMC3 (ER membrane protein complex subunit 3): Log2FC 4.47
- WDR7 (WD repeat domain 7): Log2FC 3.89
- DIPK2A (divergent protein kinase domain 2A): Log2FC 3.88
- MSMO1 (methylsterol monooxygenase 1): Log2FC 3.4
- ATP6V1E1 (ATPase H+ transporting V1 subunit E1): Log2FC 3.39
- EMC7 (ER membrane protein complex subunit 7): Log2FC 3.36
- COG4 (component of oligomeric golgi complex 4): Log2FC 3.24
- ISG15 (ISG15 ubiquitin like modifier): Log2FC 3.2
- ZBED5 (zinc finger BED-type containing 5): Log2FC 3.01
- ATP6V1A (ATPase H+ transporting V1 subunit A): Log2FC 2.99
- ATP6V1H (ATPase H+ transporting V1 subunit H): Log2FC 2.96
- LEUTX (leucine twenty homeobox): Log2FC 2.92
- TMEM51-AS2 (TMEM51 antisense RNA 2): Log2FC 2.87
- FAM180B (family with sequence similarity 180 member B): Log2FC 2.81
- UHRF1 (ubiquitin like with PHD and ring finger domains 1): Log2FC 2.7
- SSR1 (signal sequence receptor subunit 1): Log2FC 2.69
- COG3 (component of oligomeric golgi complex 3): Log2FC 2.68
- VMA12 (vacuolar ATPase assembly factor VMA12): Log2FC 2.67
- VMA21 (vacuolar ATPase assembly factor VMA21): Log2FC 2.67
- STT3A (STT3 oligosaccharyltransferase complex catalytic subunit A): Log2FC 2.67
- PYDC2 (pyrin domain containing 2): Log2FC 2.59
- SPATA31C1 (SPATA31 subfamily C member 1): Log2FC 2.58
- NRK (Nik related kinase): Log2FC 2.58
- ANKRD31 (ankyrin repeat domain 31): Log2FC 2.58
- ZSCAN26 (zinc finger and SCAN domain containing 26): Log2FC 2.58
- ATP6AP2 (ATPase H+ transporting accessory protein 2): Log2FC 2.51
- ATP6V1D (ATPase H+ transporting V1 subunit D): Log2FC 2.49
- COG8 (component of oligomeric golgi complex 8): Log2FC 2.47
- MST1L (macrophage stimulating 1 like (pseudogene)): Log2FC 2.46
- KIAA0040 (KIAA0040): Log2FC 2.39
- STAT3 (signal transducer and activator of transcription 3): Log2FC 2.38
- TMEM165 (transmembrane protein 165): Log2FC 2.31
- PRAC2 (PRAC2 small nuclear protein): Log2FC 2.31
- ATP6V0B (ATPase H+ transporting V0 subunit b): Log2FC 2.3
- CSAG3 (CSAG family member 3): Log2FC 2.3
- DDX3X (DEAD-box helicase 3 X-linked): Log2FC 2.29
- UGT2B10 (UDP glucuronosyltransferase family 2 member B10): Log2FC 2.28
- IER3 (immediate early response 3): Log2FC 2.27
- SRPRB (SRP receptor subunit beta): Log2FC 2.27
- COG1 (component of oligomeric golgi complex 1): Log2FC 2.23
- ATP6V0C (ATPase H+ transporting V0 subunit c): Log2FC 2.22
- SLC15A5 (solute carrier family 15 member 5): Log2FC 2.21
- SSR2 (signal sequence receptor subunit 2): Log2FC 2.2
- RNASEK (ribonuclease K): Log2FC 2.16
- NBPF9 (NBPF member 9): Log2FC 2.14
- ATP6V0D1 (ATPase H+ transporting V0 subunit d1): Log2FC 2.13
- EMC8 (ER membrane protein complex subunit 8): Log2FC 2.12
- SPON1 (spondin 1): Log2FC 2.06
- DCAF7 (DDB1 and CUL4 associated factor 7): Log2FC 2.05
- NPVF (neuropeptide VF precursor): Log2FC 2.03
- LRRC69 (leucine rich repeat containing 69): Log2FC 2.03
- ATP6V1C1 (ATPase H+ transporting V1 subunit C1): Log2FC 2.02
- SUDS3 (SIN3A corepressor complex component SDS3): Log2FC 2
- PIEZO2 (piezo type mechanosensitive ion channel component 2): Log2FC 1.99
- SCAMP1 (secretory carrier membrane protein 1): Log2FC 1.99
- EI24 (EI24 autophagy associated transmembrane protein): Log2FC 1.99
- CRPPA (CDP-L-ribitol pyrophosphorylase A): Log2FC 1.99
- TSGA10IP (testis specific 10 interacting protein): Log2FC 1.99
- SPATA8 (spermatogenesis associated 8): Log2FC 1.99
- EHMT2 (euchromatic histone lysine methyltransferase 2): Log2FC 1.99
- FBXL21P (F-box and leucine rich repeat protein 21, pseudogene): Log2FC 1.97
- HECTD4 (HECT domain E3 ubiquitin protein ligase 4): Log2FC 1.96
- SRRM3 (serine/arginine repetitive matrix 3): Log2FC 1.96
- KSR2 (kinase suppressor of ras 2): Log2FC 1.94
- RIOX1 (ribosomal oxygenase 1): Log2FC 1.92
- TM2D3 (TM2 domain containing 3): Log2FC 1.92
- PLAC4 (placenta associated 4): Log2FC 1.9
- ATP6AP1 (ATPase H+ transporting accessory protein 1): Log2FC 1.89
- RNF187 (ring finger protein 187): Log2FC 1.89
- CTAG2 (cancer/testis antigen 2): Log2FC 1.84
- HEATR5A (HEAT repeat containing 5A): Log2FC 1.84
- TP53 (tumor protein p53): Log2FC 1.84
- DCDC1 (doublecortin domain containing 1): Log2FC 1.84
- PABPC4L (poly(A) binding protein cytoplasmic 4 like): Log2FC 1.84
- FBRS (fibrosin): Log2FC 1.84
- TYW1B (tRNA-yW synthesizing protein 1 homolog B): Log2FC 1.81
- SPATA3 (spermatogenesis associated 3): Log2FC 1.78
- ASCC3 (activating signal cointegrator 1 complex subunit 3): Log2FC 1.77
- CD302 (CD302 molecule): Log2FC 1.77
- SPATA31C2 (SPATA31 subfamily C member 2): Log2FC 1.76
- USP17L7 (ubiquitin specific peptidase 17 like family member 7): Log2FC 1.75
- CA4 (carbonic anhydrase 4): Log2FC 1.75
- SLC3A1 (solute carrier family 3 member 1): Log2FC 1.74
- RASSF10 (Ras association domain family member 10): Log2FC 1.74
- PHPT1 (phosphohistidine phosphatase 1): Log2FC 1.73
- ATP6V1B2 (ATPase H+ transporting V1 subunit B2): Log2FC 1.73
- TXNRD3 (thioredoxin reductase 3): Log2FC 1.72
- SPTLC1 (serine palmitoyltransferase long chain base subunit 1): Log2FC 1.72
- VPS11 (VPS11 core subunit of CORVET and HOPS complexes): Log2FC 1.7
- WNK2 (WNK lysine deficient protein kinase 2): Log2FC 1.7
- RHOC (ras homolog family member C): Log2FC 1.7
- PPFIA3 (PPFI scaffold protein A3): Log2FC 1.7
- LRTM3 (leucine rich repeat transmembrane protein 3): Log2FC 1.7
- NUDT18 (nudix hydrolase 18): Log2FC 1.7
- ODAD4 (outer dynein arm docking complex subunit 4): Log2FC 1.7
- B3GALT6 (beta-1,3-galactosyltransferase 6): Log2FC 1.7
- SSR3 (signal sequence receptor subunit 3): Log2FC 1.69
- FBXO45 (F-box protein 45): Log2FC 1.69
- ARMCX3 (armadillo repeat containing X-linked 3): Log2FC 1.67
- SLC22A20P (solute carrier family 22 member 20, pseudogene): Log2FC 1.67
- KRTAP19-8 (keratin associated protein 19-8): Log2FC 1.67
- SLC28A3 (solute carrier family 28 member 3): Log2FC 1.65
- MIDN (midnolin): Log2FC 1.65
- SCARB1 (scavenger receptor class B member 1): Log2FC 1.65
- GTSCR1 (Gilles de la Tourette syndrome chromosome region, candidate 1): Log2FC 1.64
- RYBP (RING1 and YY1 binding protein): Log2FC 1.62
- PTPN2 (protein tyrosine phosphatase non-receptor type 2): Log2FC 1.62
- CKMT2 (creatine kinase, mitochondrial 2): Log2FC 1.61
- PRR23E (PRR23 family member E): Log2FC 1.6
- NGB (neuroglobin): Log2FC 1.59
- CLK2 (CDC like kinase 2): Log2FC 1.58
- ZNF761 (zinc finger protein 761): Log2FC 1.58
- PRKDC (protein kinase, DNA-activated, catalytic subunit): Log2FC 1.58
- FGF16 (fibroblast growth factor 16): Log2FC 1.58
- SLC37A4 (solute carrier family 37 member 4): Log2FC 1.58
- FTHL18P (ferritin heavy chain like 18, pseudogene): Log2FC 1.58
- HNRNPCL2 (heterogeneous nuclear ribonucleoprotein C like 2): Log2FC 1.58
- FER1L5 (fer-1 like family member 5): Log2FC 1.58
- IFT27 (intraflagellar transport 27): Log2FC 1.56
